Organism: Homo sapiens
Source: Enrichr library Sciplex Drug Perturbation Signatures 2025
Set type: genes differentially expressed after treatment with a drug or compound
Resource: https://jaspar.elixir.no/

Up-regulated or higher (497):
TTF2, GSR, UBE2R2, LIMS1, TRIP12, DDIT4, EPM2AIP1, UBE2B, NT5C2, NRDC, CD320, NFATC2IP, ENO1, MAP2K1, FAF1, KIF2A, H2AC6, CHD8, GNAQ, RAPGEF1, SENP5, WEE1, KYAT1, QKI, MTHFD2L,
ZNF273, FBXO11, ITFG1, ACSM3, RHAG, PEX14, MRPL1, NMNAT1, NSD3, MYO19, TAF3, RETREG3, GLYR1, WDSUB1, NPL, PDZD8, ANXA1, EIF3I, MGAT5, CRKL, CPSF7, RPRD1A, RPAP2, RSF1, MED13L,
SRPRA, UBAP1, PGK1, PRKX, ATP1A4, MAN1A1, CBFA2T3, TYW1B, RNPS1, B4GALT5, SPIRE1, ZNF124, HACE1, CMSS1, RPL34, OGG1, STMN1, YRDC, RAP1B, GAN, EIF4A3, TALDO1, SRMS, FAM178B, TSEN2,
MAN1A2, TK1, CLEC16A, BTAF1, FRS2, SKA2, GAB2, COMT, MEF2C, GDNF, ZGRF1, MARCHF7, ZNF791, TET3, ESRRA, CUX1, PLIN3, CPED1, BRD9, ADAMTSL4, ITPR1, RUNX1, RERE, TGFB1, NAA25,
XPO1, NAT10, PITHD1, ARHGAP24, ARHGAP17, ENPP3, YTHDF2, ARL5A, XXYLT1, EGLN3, TAGLN2, SBNO1, SS18L1, TRAP1, TNFRSF1A, SUPT6H, SLC20A2, ZFR, MRTFB, KGD4, SUB1, ATP6V1D, KSR1, SLC12A2, PPP2R2A,
SLC2A13, CDC42SE2, PARP2, ANKIB1, THUMPD2, HERC2, NLRP1, SLC37A3, TMEM156, SFT2D1, MTF2, KLHDC4, PACS1, CS, AGPS, LOC112694756, GTF2H3, CUL4A, FLVCR1, EIF3B, PPM1F, SLC30A9, VARS1, ADGRB3, NSMCE2,
RAB10, MBTD1, NEK1, CTIF, SCAMP1, TRIM28, PSMD3, SRGAP2C, DNAJA3, HNRNPK, SFXN1, SYNGAP1, SEC62, ACBD6, NPIPB4, EMID1, POLA1, ATP2A2, CAPNS1, NFAT5, ABCC1, IARS1, EXO1, PUS7, NF1,
PRKCB, PLEKHA5, STRN3, PIGL, SCYL3, ZRANB3, ZCCHC7, HBG1, RPL9, YIF1B, RNF215, RCC1, CCDC91, ECD, PDE8A, KIF13A, MRPS23, SRPK2, AKR1C1, ANXA7, SLC13A3, DCAF6, CD53, RABEP2, PTPRB,
WAC, PIM2, XPR1, FOXL2, FLNA, LDHB, EZH2, ZNRF3, HMGCS1, PRKCA, UQCC1, TAF4B, SARS2, GPS2, SMG6, GOLGA2, DUT, ATP5F1A, CENPU, PRAME, SPPL3, MYO9B, RAB31, RBL1, TNRC6C,
DTL, PCYOX1, ZMYND8, TOP3A, USP49, GMPS, TYK2, CYCS, CYSTM1, STX12, TPX2, ADGRV1, ACAP2, ADAMTS14, ACACA, SPPL2A, CHD3, TCF12, EGFL7, PHGDH, ARL6IP6, SND1, PRKDC, MACROH2A1, DIAPH1,
FBXO34, KLHDC10, FSCN1, JMJD1C, PPA2, VWA8, MBOAT1, NQO2, CSMD1, EPS15, SLAIN2, ATP5F1B, WNT5B, MTHFD1L, ZWILCH, DYM, PIAS1, KIF14, PI4KA, SLC2A3, DNAJC6, FLNB, PSTPIP2, ABCC4, KDM5A,
ANKRD17, MED4, MAML2, STAU2, E4F1, DOT1L, BCR, MYB, MCM9, NCALD, DDX56, PIGU, RPS3, RFX2, UBE2O, FAM222B, BBS7, WDR4, AK1, MAPK8IP3, SPNS1, CEP162, MRRF, ZNF254, HSD17B4,
WDFY2, FAF2, RACGAP1, TMEM59, NCOA6, GBE1, KRT19, KAZN, UNC13D, DNAAF9, UBE2K, MCF2L2, IDH2, FGD6, ABCA8, SCAMP3, OLA1, BCL2L13, DMD, CLASP1, PFN1, TSPAN14, NONO, CAPZB, PMPCA,
BIRC6, SRPK1, CHCHD3, APTX, TOX4, AFMID, AARS1, HIRA, FKBP8, IFT54, EIF4E, SNX14, VDAC3, TFRC, PPP6R3, YWHAG, EIF4G3, CHD7, CRADD, CFAP70, GSE1, CBFB, NAV1, FARS2, NBAS,
SOX6, YWHAE, BRI3BP, UBE2G2, PPWD1, PTP4A2, NUP153, LMAN1, TRIM27, PTPRH, GTF2IRD1, MACROD1, ACTN4, HERC1, SEPTIN9, FKBP11, NETO2, NAP1L4, GRIN2D, TRRAP, CDKAL1, ZNF710, HSPG2, BTBD1, SCFD2,
ALDH1A2, MAP3K11, IQSEC2, EYA3, USP14, N4BP1, CDC7, USP9X, AGAP6, FAM78A, LRP8, CRTC3, DNPEP, ERP29, ATP5IF1, MDN1, NPLOC4, EIF3M, HNRNPA1, PARP1, XPO6, SNX8, UBE2E1, UBE2L3, SLC6A8,
CCDC6, TMEM192, PCSK6, CTNNAL1, P4HB, PIK3C3, ATF6, ATP5MF, ABL1, KANSL2, GEMIN5, RPN2, NUP155, BCAP31, FANCA, RPS17, THRB, DROSHA, UBE2E3, CHAF1A, PGPEP1, NMRAL1, ZNF251, IDE, MAPK1,
TMEM117, LMNB2, RAD51B, RNF145, STK24, CUL1, QSOX2, ZFAND3, ILKAP, PIK3C2A, HBA2, TXLNG, CPQ, ZFYVE28, SCAF8, AKAP11, COPS2, PTPN7, CLNS1A, GLRX3, NUBP2, ARL13B, IPO7, ARHGAP4, SKI,
E2F6, PMS1, ITPKC, WARS1, SBF2, ANXA2, SPTLC2, FGFR1OP2, ANKRD13D, ANKRD10, EZH1, CYRIB, RSRP1, ANP32E, SUSD1, TXK, ILRUN, ZNF169, MOCOS, RIOK3, PIEZO1, ILF3, CMPK1, RAD51AP1, EIF2B3,
ZBTB20, NEMF, PDE7A, MORC3, KIF13B, ERC2, CREB1, SLC35F2, TFDP2, BRD4, ARF1, SLC25A19, PRKAR2B, SLF1, ATM, MYH10, ASXL1, RBFOX2, DDHD1, MRPL37, CHSY1, UBE2Z

Down-regulated or lower (500):
AATF, ABL2, ACAD10, ACSL3, ADAMTS3, ADGRE5, ADSS2, AFG2A, AGAP1, AGO1, AGO3, AHNAK, AKAP10, AKIRIN1, AMBRA1, ANGPT1, ANK3, ANKRD12, ANO6, AOPEP, APLP2, APPBP2, ARB2A, ARFGEF1, ARFIP1,
ARHGAP11A, ARHGAP12, ARHGAP25, ARHGAP35, ARHGAP6, ARHGEF12, ARID1A, ARID4B, ARPC2, ASH1L, ASPM, ATP6V0A2, ATRX, ATXN2, AVL9, BAZ1B, BAZ2B, BBX, BCL2L1, BCOR, BLTP2, BLTP3A, BLVRB, BMP2K, BOD1L1,
BPTF, BRAF, BRWD1, BSDC1, BST2, BUD23, CANX, CAP1, CBFA2T2, CBL, CBX5, CCDC57, CCDC88C, CCND3, CCNY, CD151, CD81, CDC123, CDK12, CELF1, CENPC, CENPE, CENPF, CEP44, CEP85L,
CERS6, CERT1, CHD4, CHST11, CLASP2, CLOCK, CLPTM1, CLTCL1, CMBL, CNKSR3, CNOT1, CNOT4, COA7, COASY, COP1, COPB1, CORO1B, CPSF1, CREB3L2, CRLF3, CSNK1A1, CTBP2, CTNNA1, CTNND1, CUL3,
CYTH1, DAPK1, DCHS2, DENND1A, DENND1B, DENND5A, DGCR2, DHDDS, DHX9, DIAPH3, DIDO1, DLG5, DLGAP5, DMXL1, DNAJC1, DNM2, DOCK8, DSTYK, DYNC2I1, ECPAS, EDEM3, EFTUD2, EHMT1, EIF4B, EIF4G1,
EIF5, ELAPOR2, ELOF1, ELOVL5, ELOVL6, EML4, ENOSF1, ENOX2, EVI5, EXOC4, EZR, FAM13A, FAM168B, FAM171A1, FANCC, FANCD2, FARSA, FBXL13, FBXL20, FBXO42, FBXW7, FER, FHIT, FNDC3A, FTH1,
FTL, FYB1, GABRE, GALNT15, GATAD2A, GFPT1, GGA2, GGNBP2, GIGYF2, GLO1, GLUL, GMDS, GNB1, GNL2, GOLGA1, GOLGA4, GOLPH3L, GON4L, GPC5, GPHN, GSPT1, GTF2F2, GULP1, H2AZ2, HACD3,
HDLBP, HECTD4, HELZ, HERC4, HIBADH, HIVEP1, HLCS, HNRNPAB, HNRNPC, HNRNPD, HPCAL1, HSDL2, HSP90AB1, HSP90B1, HSPA5, HUWE1, IFT172, IGF1R, ITGB3BP, KAT2B, KATNBL1, KCTD20, KHSRP, KIAA0232, KIAA0319L,
KMT2A, KMT2E, KMT5B, KPNA2, KRT8, LARP1, LARP1B, LARP4, LCLAT1, LDLR, LEPROT, LGR4, LIN28B, LIN9, LMBR1, LPCAT3, LRBA, LRP12, LRRC61, LRRC8B, LRRFIP1, LTBP1, LY6E, MACC1, MACF1,
MAGI3, MAML3, MAP1B, MAP3K20, MAP4, MAPK8, MAPKBP1, MAPRE2, MARCHF3, MARCHF6, MBD4, MBD5, MBNL1, MGA, MIB1, MICAL3, MINDY3, MKI67, MLLT10, MMAB, MOB1B, MPHOSPH9, MRPS27, MSN, MTERF1,
MTHFR, MTX2, MVD, MYO18B, NALF1, NAP1L1, NARS1, NASP, NCAPD2, NCOA2, NCOA3, NCOA4, NDUFAF2, NEB, NFE2L2, NFIA, NKTR, NLK, NMU, NPC1, NPEPPS, NPRL3, NSD1, NUCKS1, NUDCD1,
NUP107, NUP214, ODF2, OSBPL6, PABPC1, PAIP2, PARD3B, PCM1, PCMT1, PCNT, PDIA6, PDS5A, PDSS2, PHACTR4, PHIP, PICALM, PIF1, PIK3CA, PLA2G12A, PLCL1, PLEC, PLIN4, PMEPA1, PNPT1, POGZ,
POLK, POLR1A, POM121C, POU2F1, PPHLN1, PPIG, PPIL2, PPM1D, PPM1E, PPP1R9B, PPP2R5A, PPP2R5C, PPP3CC, PPP6R2, PRKAA1, PRKCQ, PRMT3, PROC, PRPF40A, PSMB1, PSMB7, PSMD1, PSMD5, PSME4, PTH2R,
PTK2, PTMA, PTPN1, PTPN4, PTPRC, PTTG1IP, PUM1, PUM2, PXDN, R3HDM2, RAB28, RAB3GAP2, RAB5A, RAB7A, RABL6, RAD21, RANBP1, RAPGEF2, RARS1, RBM20, RBM26, RBM39, RBM6, RCL1, RCOR1,
RELN, REPS1, RHEB, RHOBTB3, RHOT1, RNF19A, RNF213, RNF24, ROCK1, ROCK2, RORA, RPL15, RPL18, RPL19, RPL3, RPL35A, RPL36, RPLP0, RPS11, RPS15, RPS16, RPS18, RPS2, RPS5, RPS6KA5,
RPS9, RPSA, RSBN1L, RTN4, SAMSN1, SCAF11, SCD, SCFD1, SCLT1, SEC31A, SEC63, SEH1L, SEL1L3, SENP6, SERBP1, SERINC1, SERPINA2, SESN2, SETD2, SETD5, SETX, SFTPA2, SH2B3, SH3GL3, SLC1A5,
SLC20A1, SLC25A37, SLC38A1, SLC38A2, SLC39A11, SLC39A3, SLC3A2, SMAP2, SMARCA2, SMC1A, SNAP29, SNRPB, SNX1, SNX13, SON, SORT1, SOS1, SPAG9, SPC25, SPRED1, SPRED2, SPTBN1, SRBD1, SRRM2, SSBP3,
SSR1, SSX2IP, STAG2, STON2, STRBP, STXBP5, SUGP2, SULF2, SZRD1, TACC3, TAF15, TAF2, TAMM41, TAOK1, TASOR2, TCP1, TENM1, TESK2, TET1, TFCP2, TGOLN2, THOC2, THSD4, TIMM17A, TIMM44,
TKT, TLK1, TM2D1, TM7SF3, TM9SF2, TMEM135, TMEM165, TMEM245, TMEM50B, TMOD1, TMSB10, TNRC18, TNRC6A, TOP2B, TPCN1, TPR, TRAPPC10, TRAPPC8, TUBB, TYW1, UBAC1, UBP1, UBR5, UBXN2A, UBXN4,
UPF3B, URB1, USP32, USP34, VOPP1, WDPCP, WDR26, WDR7, WWC2, XPO5, XPOT, XRCC4, YEATS2, YME1L1, ZC3H3, ZCCHC17, ZDHHC5, ZEB2, ZFAND6, ZNF292, ZNF326, ZNF496, ZNF609, ZNF638, ZYG11A

Gene list: K562 ROXADUSTAT 100NM 24H
